Fmk
Homo sapiens, Enrichr library LINCS L1000 Chem Pert Consensus Sigs

Set type: genes differentially expressed after treatment with a drug or compound
Resource: https://maayanlab.cloud/sigcom-lincs/#/Download

Up-regulated or higher (243):
ABCC4, ABCE1, ABCF2, ALDH1A2, ALG8, ALOX5, AMDHD2, APOC1, ARNT2, ATG101, AURKAIP1, AZGP1, BYSL, CAD, CADPS2, CCDC86, CCL19, CCNA2, CCR2, CD19, CD200, CD38, CD40, CD79B, CDC20,
CDC25A, CDC7, CDS1, CHCHD3, CHN1, CHST2, CILP, CKS2, CLEC10A, CLGN, CNPY2, CNTNAP2, COA4, COL11A1, CORO1A, CPVL, CSK, CTBP2, CTPS1, CX3CR1, CXCL10, CXCL13, CXCL9, CYB5R2, CYBB,
DHCR24, DHCR7, DIXDC1, DNAJA3, DNAJC11, DSE, DUSP2, EDRF1, EIF3B, ELAC2, ELP5, ENPP2, ESPL1, FABP6, FADS1, FADS2, FARSA, FASN, FEN1, FGL2, FKBP4, FPGS, GALNT14, GAR1, GCH1,
GEMIN4, GEMIN6, GPD1L, GUCY1A1, HCK, HDHD5, HIRA, HLA-DOB, HMGCS1, HNRNPAB, HSPA14, HSPA8, HTR3A, ICMT, IDH3A, IFI30, IFRD2, IGFBP2, IGSF6, IMP4, IMPA2, IRF8, ITGB7, KCNS3, KCTD12,
KLK2, KLK3, KMO, LGALS2, LMNB2, LONP1, LSS, LTF, MAGEA3, MAGEA6, MAK16, MAMLD1, MAP4K1, MAT2A, MCM3, MEST, MMP9, MNDA, MPO, MREG, MRPL12, MRPL3, MRPL4, MRPS12, MRPS7,
MRTO4, MS4A1, MSMB, MSMO1, NAA15, NANOG, NEFH, NELL2, NLRP2, NOP16, NPY1R, NUSAP1, ODC1, OSBPL10, P3H2, PAK1, PAX5, PDAP1, PDCD11, PDE8B, PEA15, PEG10, PES1, PFAS, PFKP,
PIP, PKIG, PLA2G7, PLEK, PMM2, POLG2, PON3, POP4, POU2AF1, PRMT1, PRMT5, PRPF19, PRPF4, PSMD3, PSMG1, PTGER3, PTGES2, PTGS2, PTPN6, PUS1, PXDN, PXN, PYCR1, RAD23B, RANBP1,
RARRES2, RBM38, RGS13, RNASE2, RNH1, RRP1B, RRP7A, RRS1, RTN1, RUFY3, SDF2L1, SERPINA1, SERPINB9, SHC1, SIAH2, SLBP, SLC1A1, SLC25A46, SLC2A5, SLC2A6, SLC35F2, SLC38A1, SLC39A6, SLC3A1, SLC5A6,
SLPI, SMAD1, SMC1A, SOCS1, SOX11, SPIB, SPTSSA, SRD5A1, SRM, SRSF7, ST6GALNAC5, STUB1, TARP, TBC1D9, TBL3, TFF1, TFRC, TIMM13, TIMM17B, TMEM158, TMEM70, TNC, TNFRSF17, TNIK, TPD52L1,
TSEN2, TSR1, TSR3, TUBG1, TYMP, TYMS, UQCRFS1, USP13, VCAM1, VCP, WDR3, WDR74, WDR77, WT1, YME1L1, ZNF274, ZNF544, ZWINT

Down-regulated or lower (241):
FABP4, CXCL1, ISG15, PIK3IP1, MBNL2, TXNIP, AHR, FAM8A1, SESN1, CCN2, RSAD2, PHF1, GOLGA8H, DSP, FOXO4, SARAF, MYL12B, BAMBI, GGH, CHMP1B, TGIF1, SH3YL1, LEPROT, TOB1, EAPP,
ITM2C, SMAGP, CASP2, MGST3, CLDND1, MXI1, CXCL14, CD99, FBLN5, ETV5, IFI27, NRIP3, DAB2, COCH, ADD3, KRT14, FN1, KLF6, TKTL1, PLEKHB1, RNMT, F2R, MAOA, MT1H, S100A11,
KRT6A, CD44, NEDD9, SPAG9, ACKR3, RPS27L, CD74, ANXA1, SPINK1, BNIP3L, DCK, MX1, MT1HL1, DMTF1, IRS2, SLC35D2, PERP, SFN, ALDH6A1, TENT5A, AREG, MT1G, COQ8A, NFATC3, KDM5D,
CXCL2, CDKN1B, DUSP6, DNAJC6, SATB1, S100A2, CAMLG, KRT23, EIF1AY, TMEM140, ZMAT3, MPDZ, EFEMP1, IFIT3, RBM34, PPARG, PDCD4, NT5C2, ENC1, COX7A2, F2RL1, WIF1, MAFF, PIK3C3, CYP1A1,
BDH2, BAG3, ABCA1, S100P, DDX3Y, SERINC1, PLEKHA5, ATP9A, SSR4, PLS3, CXCL3, NBR1, POLR1D, PRAF2, DDIT3, CD69, ECM1, SRPX, DKK1, HLA-DRA, APOD, CEACAM6, TIPARP, SERPINB1, TUFT1,
EVI2A, KLF9, ZIC1, SQSTM1, HTRA1, CD34, GDF15, PPP1R15A, LGALS4, CEACAM5, IRF7, KDM5A, MAL, SLC12A2, ATP1A2, SRGN, IFI44, ATF3, TANK, IFI6, GAD1, MAN1C1, SKP1, EMP1, TFPI,
IFITM1, MAST4, MX2, MT2A, PPM1B, FEZ1, FAR2, MNAT1, PAMR1, DERA, MAP1LC3B, FAM107A, IFIT1, LGALS1, FZD6, ACTA2, PI3, MOAP1, EREG, SORBS3, PHLDA1, PTX3, CLEC2B, OAS1, CYBA,
YPEL5, SERPINB2, HERC5, CBLB, OAS2, DNMBP, JMJD1C, MT1M, RGCC, PABPC3, CLEC3B, CCDC28A, NOTCH1, THBS1, IFITM2, AKR1C3, ADH5, FCGBP, DKK3, HOPX, OGA, NTRK2, HTATIP2, BBX, RGS10,
KRT5, NMRK1, PCOLCE2, PSIP1, BTG1, GOLT1B, ACP6, IFT20, EIF1, CSGALNACT2, MT1F, FCGRT, S100A10, AQP3, LRRN3, ATP5F1E, NPIPA1, MT1X, IRF9, ABHD4, CHEK1, SAT1, IFI44L, STC2, ANXA5,
CXADR, AKAP9, OASL, MT1E, NDUFB1, CXCL8, TSPAN7, NPC2, NR1D2, TF, WASHC4, CXCL5, EGR1, GNG11, TSC22D3, HBP1
